Organism: Mus musculus (genes given as human orthologs)
Source: Harmonizome dataset RummaGEO Gene Perturbation Signatures
Set type: gene perturbation
Association: gene-gene perturbation associations by differential expression of genes across RNA-seq samples from NCBI GEO
Measurement: gene expression by RNA-seq

Decreased expression (1458):
SYTL2, SLC41A2, HEATR5A, IRF2BP2, EHD2, FAM8A1, STING1, HIPK1, MDM2, SDC4, ELOVL1, FLOT1, GNE, PLXNA3, UNC45A, IRS2, NDN, AKT2, CSTB, HOXC9, SPHK1, IGF2R, GPR176, RHOC, LOX,
SERINC2, SEC24D, POSTN, SHROOM3, COL1A1, MTMR3, ITGBL1, LNPEP, NPC2, TOLLIP, SLMAP, RGS5, ENAH, SQSTM1, TPP1, ADCY5, CALM3, CCN5, TRAK2, BCOR, ZSWIM6, NR3C1, FOXF1, MYO1D, OSBPL8,
PAFAH1B1, MAP7D2, RAB5B, TMEM41B, ROR1, ADM, CEMIP2, FABP4, FBXL20, IMPDH1, LOXL1, SNX30, F2R, GMDS, PPP1R15B, EPHA2, APBB2, TMEM9B, NQO1, MROH1, NUS1, AMPD3, PIP5K1C, DNM2, TMEM37,
CCBE1, IL17RA, CYTH3, SH3GLB1, EVA1B, SPRED1, CCN2, ABCA5, WDR47, SNX24, PRR13, DOCK9, MXD4, ENO3, WIPI1, CACNG7, SLC48A1, RXRA, SEPTIN9, CNOT12, ST6GALNAC4, ADCY4, SVIL, EXOC5, R3HDM4,
MINDY2, ADORA2B, SFMBT2, ERO1A, SORBS2, ADCY2, CNIH1, MEF2D, LYSMD3, RIC8A, HM13, SELENOT, NIBAN1, ITGA7, TCP11L1, PAK3, CRY2, PDHA1, CNRIP1, LYST, BCL2L2, MUSTN1, HMGA2, SGCB, PTH1R,
SUSD6, HOXA7, GNS, WNT10B, VIM, TMCC2, MAP2K1, ARPC4, EFEMP1, ITGA9, SLC12A4, PIK3C2A, MINDY3, COL1A2, SGMS1, F11R, IGFBP6, SYDE1, LATS1, NOCT, KANK1, SNED1, SLC1A4, ESYT1, CAB39,
OSTF1, STK38L, TMEM170B, NUPR1, PMAIP1, ANKRD12, PTK2B, ANXA11, THBS1, CDKN1A, GMFB, ATP10A, ARID3A, UAP1, ANXA5, COL5A2, ADIPOR1, APLP1, SLC4A3, KLF6, CACUL1, RBMS1, TCEAL9, LPAR1, SERINC1,
SUSD2, XIRP1, MERTK, TRIP12, NFE2L2, MSRB3, CALM1, IGSF11, HSPA5, TP53INP2, COL12A1, PTPN11, ALDH6A1, AHDC1, RGCC, DCN, MLPH, ITM2B, PELI2, DESI2, RPS6KC1, DNAJB14, SMOC1, CLTC, ASB1,
NUDT4, SYNJ2, GALNT1, EPB41L3, TRIB3, EPPK1, RRAGC, TLE5, BMP8B, FAM20B, KIFBP, CAVIN1, PEA15, LGALSL, P4HA1, TRNP1, ACOT11, RHOA, MXRA8, TIMP3, PIWIL2, PAWR, HYCC2, CD63, TATDN2,
ASPN, STAT6, CKAP4, VEZF1, HID1, MGAT5, LIPA, ANXA4, MAN2A1, FLNC, RARRES1, SLC6A8, WDR1, TLN2, ANXA1, KRCC1, NGF, RND1, DAP, NDEL1, ATP6V0C, CAPN2, MTMR6, ZSWIM8, EBF4,
DDR2, DNAJB4, CLTB, LRRFIP1, SEPTIN2, FNDC3B, PLOD3, RAB27B, ATE1, TOM1L1, GPC4, VEGFA, CERS2, CGREF1, PDZD7, PDK4, BGN, NHS, PPM1E, ARF3, AKIRIN1, RELCH, NRP1, TPM2, GLT8D1,
SOCS5, ATF5, CRISPLD1, P3H1, CYBC1, RAP1B, PDLIM5, KANK2, HTR2A, PFKFB2, PDGFC, PDGFA, SMIM1, SCAMP1, SERINC3, TSPAN17, SERPINF1, GNA11, MCFD2, TBC1D23, TENT5A, SACS, PCDH11X, MYH11, CCDC88C,
SIDT2, ATP2A3, TGFB3, TSPYL1, MAP1LC3B, SUSD5, NID2, P2RX1, ADSS1, SOAT1, ADCY1, IDUA, ENTPD5, FAS, ENPP5, GADD45G, PPP1R13L, DYNLT3, UNKL, GALNT2, SLC2A1, C1orf54, CPEB4, RASSF3, PAK1,
TSC22D4, SPOPL, ATF6, CTSA, SAMD8, MDFIC, ARFIP1, ZBTB7A, ASCC2, ACBD5, ZZEF1, MARK4, SLC26A1, ARHGEF17, BICD2, P4HA2, NPC1, MEF2A, WLS, FAM171B, TEX2, STAT3, TMEM87B, GUCY1B1, MRC2,
FLOT2, CHMP3, AK1, TMEM181, CAV1, FAM13B, MOB3A, CPEB1, NABP1, ADRA1B, FRK, CLIC4, SUOX, NBL1, SEC22B, LASP1, ISCU, GRIN3A, STXBP1, DUSP3, CPA6, GOLIM4, MYL6, RAP1GAP2, LRP10,
LRSAM1, CHP1, AKT1S1, AKT3, FOXS1, AHNAK2, MRGPRF, TMEM167B, AEBP1, COL3A1, TNS3, TOM1L2, YIPF3, INHBA, HYOU1, MASP1, IL11RA, BCL9L, PCSK6, ULBP1, CRK, ADAMTS10, IRX2, DES, KIF5C,
EPN2, TCIM, LTBP1, IL36R, IER5, PLS3, HK1, CCND1, UBXN4, LIMS2, ATP6V1E1, PHTF1, RB1CC1, AKAP6, ZNF521, STX7, RNASE4, GJB3, MAN1C1, GINM1, TXNIP, SYNPO2, P4HA3, PI4KA, PRMT2IP,
GAB2, TPRG1L, SLIT2, TTC39B, PDLIM1, MEIS1, FOXO3, RAMP1, MAP3K10, DBNDD2, AKTIP, TNNI3K, NEO1, EGLN3, NKX3-2, CHMP4C, DCAF11, MYADM, COL4A1, PKD1, BRI3, RAB21, TUBB2A, CCDC80, DOP1B,
LDAF1, CDKL2, SMIM13, CLBA1, THY1, WBP1L, B3GALNT2, ARHGEF25, RAB3GAP1, FHIP1A, SGPL1, MMP14, FHL5, ANKRD37, SAR1A, SLC2A10, DCTN2, BROX, HOXC8, ASAH1, CTTN, NDFIP1, PPP1R14A, SERPINH1, PDCD6IP,
GSKIP, HCK, TPM4, NARF, BACE1, HOXB9, SNX18, HECW1, PPP3CC, NDNF, IGIP, SLC6A9, TBX1, SPON2, LMNA, SLC7A3, TNFRSF11A, MAP4K3, PARP3, RALB, HTATIP2, CCNG1, DMXL2, MAN2A2, COL16A1,
CDK5R1, TGM2, FZD1, PSAP, CLDN3, TWIST2, ACOX1, CSRP2, CTH, FBLN2, FITM2, SH3BP4, DUSP6, PWWP3B, EPS8, RGS16, ZBTB47, CTDSP2, COPZ2, RAB3GAP2, SELENOF, DNAJC14, COL8A1, TOR1AIP2, SLC7A7,
RO60, UCHL1, IFI27L2, WNT9A, EEA1, GGH, TJAP1, ITPRIPL2, LIMS1, CNN2, DDX50, ARL4D, COL11A1, SEL1L, LBH, STYX, EDEM3, RAB18, SLC16A4, TXNDC16, VLDLR, PTPRF, CSRP1, CAPZA2, HOXC4,
DYSF, STK40, CDK6, EPHX1, MVP, MAP7D1, CRIP1, DNAJC3, UBE2H, TMEM263, FGF2, KLHL30, LPCAT3, LRP5, ISLR, SLC33A1, RTL3, SNX3, DDIT3, ANGPT4, NEDD9, AGPAT3, MFAP3L, BTBD10, TM4SF1,
CCPG1, CSRNP1, SEC23A, ITGA5, E2F6, RRAS, FAM219A, SPTLC2, CDHR1, SPEG, TFPI2, ATP6V0D1, FZD7, KLF7, TJP2, NPR2, HECA, EXTL3, SH3RF1, ZC2HC1A, SLC39A14, RIN2, FAM32A, TEX264, RNF141,
UTRN, STIM1, NCOA4, MN1, AMOTL1, MFAP5, NOX4, UBE2F, CDC42BPA, FKBP9, RXFP3, SMIM14, IL1R1, SLC17A9, RASSF8, ECM1, ITPRID2, PRAG1, MTUS1, JCAD, CYB5R1, TMBIM1, PLOD1, LRIG1, PTPRN,
NID1, RIOK3, LVRN, SEC62, FLNB, CUEDC1, SEPTIN7, LAMC1, PTRH1, CD164, EPHB3, NEB, FAM114A1, SH3BGRL, ATP6V0B, COL15A1, WWP2, NEK7, ALS2CL, PEAR1, ASCC3, SERPINE1, YPEL5, LAMP2, ICA1L,
TMEM127, NFATC1, NHLRC1, PFKL, BSG, FTL, ERLN, SEPTIN8, TOX4, TMIE, HIP1, TMTC1, CTSL, STX2, STYXL2, CREB5, FER, CCN4, S100A13, KIF21B, MYLK, VPS53, ARL8A, FPGT, ENDOD1,
TSPAN2, FXYD1, C18orf32, MBNL1, FOSL2, PMP22, TBC1D2B, COPS9, ARMCX3, P2RY2, AFAP1, B3GALNT1, ATG12, MARK1, TIMM17A, CLEC14A, SLC16A3, PTTG1IP, GARRE1, CAP1, NFATC4, FSCN1, FOXL1, GAS2L1, ALCAM,
PGM5, PRKAR2A, KALRN, FLII, HIPK3, SLC30A1, COL6A3, ANKRD44, COBLL1, ACTA1, PITPNM2, NDRG4, MYORG, SELP, ZFAND2A, IMPACT, PCGF5, SCRN1, LRRC7, UQCC2, SEC31A, PRKAR1B, CFH, ATP9B, PPME1,
RBPMS2, CAV2, DNAJC10, TMEM119, ATP8B2, STK25, IPO7, TMEM38B, GLT8D2, SLITRK5, ABI1, GREM2, ESD, CDK14, FYN, DPEP1, DCUN1D3, MECOM, ABLIM3, PSPC1, SMAP1, MOB1A, HS6ST2, NAB2, RARA,
CYP20A1, NKIRAS2, RAB10, C6orf62, WNT5A, AP2A2, DUSP4, AP3D1, CAVIN3, GREM1, EMC7, EBF1, TLR5, ERFE, SNX9, MYOM1, CD9, PLD3, RNF41, FERMT2, TMEM168, LGALS3, OAF, RNF128, GALNT16,
MYO1E, CADM4, MIA3, RXYLT1, PTN, C18orf54, VASN, CHST11, CASQ2, GNG12, GCNT2, FKBP14, MARVELD1, BMPER, FSTL3, PALLD, PPP1R3E, PDRG1, ANG, PPP1CB, DYNLL2, POFUT2, FBXO28, NKAIN4, PRKAG2,
BLCAP, MTFR1L, CELF2, PITPNA, RASGRP1, SGMS2, MICU2, TNFRSF12A, APBA3, AACS, RASA4, HERPUD1, GHITM, FAM117B, INKA1, ATP6V1G1, CALU, SOST, RNF11, NRCAM, NIPAL1, PBXIP1, TRAM2, KIF1A, TRABD2B,
TDRD7, FGF14, ZFAND3, PLEKHB2, CAST, SLC66A3, UBE2G2, LXN, HS2ST1, SLC27A4, PHF8, ITGAV, SYNPO, FMOD, GOSR1, FIBIN, SLC9A6, HSPB8, LYNX1, PRELP, SNRK, AP1S2, COL4A2, AOX1, ECE1,
PDE3A, TMEM88, MCAM, KIF26B, IL2RG, RHBDF1, CDO1, GNG2, ZEB2, ITGB1BP1, NT5DC3, PRRX1, COL14A1, GABARAP, TMEM254, DPYSL3, PAX1, RAB7A, PDCL3, DAG1, SNAI1, IKBKG, CRIM1, WDR81, OSBPL5,
SNAP29, YWHAG, TAGLN2, GPX8, MANF, MED13L, SNCG, THRA, DOK1, TSC22D3, BEND6, EPS8L2, MANBA, HDAC6, MYO1C, AXL, ATRN, PTPRB, RFLNB, PAPPA, GOPC, ATL1, SLC25A46, P2RY6, BAZ2A,
SRI, CFLAR, WASHC4, LRRC4C, SNX1, OSMR, CD248, TRPC6, TMCC3, PLPP7, KIF3B, TNRC18, HHIPL1, ZFC3H1, PMEPA1, ARHGAP22, MBNL2, TMEM50A, WBP2, MIMS2, LMBRD1, CHST3, P2RX4, SGK1, ACTR2,
GIPC2, SH3GL1, MAOB, FUCA2, RFTN1, KCTD10, HDAC4, RPS6KA2, KIF13B, NR2F2, LDLR, SLC35F5, SNRPN, EML1, ARFGEF2, ARL1, RNF150, POR, AOC3, PER1, NEK9, NOTCH2, CNPPD1, RHBDD1, B4GALT1,
AVPR1A, RFK, PRSS23, ARL5A, NNMT, ATOSB, NIBAN2, APBB1IP, QSOX1, ZNF182, TBC1D9B, EMP1, NACC2, KLHL7, GATA3, PPP1R12B, FBLN5, PDGFRB, ITGA11, ZDHHC14, EPHA4, TBC1D8B, CRIP2, GPX3, SPRED3,
KLF9, ITGB1, BLTP3B, HOXA5, TRPV2, DSTYK, HOXC6, SACM1L, LAMP1, SFT2D2, SUCO, MICAL1, MAP4K4, PLAU, GALNT3, TNFSF13, FURIN, MAN2B2, RASL11B, CPED1, EN1, ADRA1D, KCNAB1, ANXA2, CREB3,
HOXD8, CDC50A, RHEB, KCNF1, IFNGR2, PLOD2, ADAMTS12, PAPSS2, FOXC1, HSPA12A, NFE2L1, VAV2, PLAC9, MPP1, ARPC2, NRBF2, STK11, ORAI2, SEMA3B, EMP2, SEMA3F, SLC18A1, FAM3A, PDPK1, ANKRD13A,
EEF2K, ZDHHC2, CALM2, COL5A1, VTI1B, XPR1, RBFOX2, CH25H, PPP3R1, C1orf198, RELT, LRATD2, PDZRN3, BEX3, TRIM35, ESRP2, PRRC1, EML2, CCDC6, RAB22A, TMEM33, CSF1, DCTN1, NOTCH4, MEGF10,
SNTA1, FBXO30, TTYH2, TNS2, NPTN, CREBL2, RPS27A, FKBP10, PPM1L, PON3, CREBRF, RASSF6, CPT1A, GSN, EPHA3, BMP2, TMEM252, SGCD, LRP1, CHPF2, PLEKHG1, XPOT, FES, NRIP3, XK,
LTO1, ADAP2, XBP1, JAK1, KCNA5, S100A16, NYAP1, AQP1, NUCB2, TNS1, MMP16, SPRY2, RRAS2, SPTBN1, TMEM50B, HIVEP1, PRKAB2, INSIG2, EIF1AX, INPP5A, NECTIN1, KCNJ15, ARHGDIG, CALCRL, RABGAP1L,
VEZT, ZFYVE27, NUAK1, NRN1, SELENOM, PARP8, DHRS3, ROCK2, HOXC5, TAGLN, GNB1, RGL1, ERRFI1, ACADM, TNFSF15, LOXL3, PLA2R1, CDKN2B, ANO10, PIK3R1, AP3S1, ESYT2, BNIP3, C1QTNF5, GSTO1,
HAUS8, FN1, GLMP, CHPF, DCAF6, CAPN1, RBMS3, TMED5, EDN1, BTG1, NXPH3, TGFB2, PACS2, MAPK13, SH2D6, ZBTB38, BID, CRYBG3, RBFOX1, REEP3, TSC22D2, PLXNA1, FZD2, MPP7, PPP1R18,
NUTF2, ADAMTSL4, CTXND1, DNPEP, PLEKHA1, CLOCK, PLIN4, TRIM47, FRS2, PRKX, HDX, SH2B3, TPST2, ENTREP3, NECTIN3, IRAK2, NR4A1, MTHFR, JAM2, GALT, CRAT, P3H3, RAB5A, COPA, SMYD2,
TSPAN31, DEPTOR, SAMD4A, GGT7, DACT3, CSPG4, SLC45A3, ITGA8, RNF13, LRRC58, FBXL3, ERN1, VAPA, CDS2, RAB3D, PLA2G4A, CCDC149, SESN2, GHDC, EPB41L1, ADCYAP1R1, PSMB5, ARHGAP10, FBLIM1, JADE1,
KLC2, GNG8, KRT7, PJA2, PALM2AKAP2, NBEAL1, CYSTM1, TIMP2, MCUB, FAM234A, DLG5, TMEM151A, CTBS, MMP19, ANKRD40, TMEM259, CDH6, PCDH1, ARHGAP23, PICALM, ME1, CERS4, FAABTP, SSH3, THBS2,
GALNT18, ZBTB7B, ACAN, SPARC, SDC3, KLHL28, CORO6, MMP23B, DNAJB2, PGAP4, ENG, DEGS1, SMIM15, MTUS2, BPHL, DLG4, PRR5L, CPEB2, RUSC1, MAPKAPK3, ADM2, DNAAF9, MFN2, SERPING1, CXCL12,
CEP170B, CIB1, ST3GAL5, EPB41L2, ARF4, MARCHF2, COL5A3, FKBP5, LAMA5, OS9, ITPRIP, CACNA2D1, PREX2, ARID5B, PLCXD2, ROCK1, ANXA7, NDFIP2, KIF1C, C5orf15, NMUR1, SMARCD3, SMPDL3A, SCAMP4, SLC30A9,
ITM2C, MOGAT2, PKIA, RAB11A, ZNRF2, SYNC, MAP6, ATG9A, SHISAL2B, TCN2, HSD17B7, RAB1A, TMEM63A, COXFA4L2, GOLGA3, LUZP1, TNFRSF1B, NXPH4, HIF1A, ANK2, ZHX3, FIBCD1, RNF6, ATP6V1A, APOBR,
LGALS3BP, ATOH8, CCN3, PRUNE2, RAB31, BCL2L1, FMO3, LRRC32, MXRA7, PIP4K2B, PTGS1, CTSF, PTGFRN, SHOC2, VPS13D, IGFBP7, HMGA1, SERTAD3, MGST3, GPNMB, PER2, SNAP23, PRDX5, EHD3, EDEM1,
SASH1, MMP17, GAS7, LAYN, TBX20, DUSP11, STEAP2, MAP3K6, RAB3IP, C1GALT1, SPAG9, TRIM16, COL10A1, SCAP, CBARP, KLHL24, EREG, EIF3J, RHOJ, PFKP, ACTR3, LRIG3, ANXA3, BMP1, CAMK2D,
SYTL5, MARCHF8, RET, LOXL4, ZFHX4, RIN1, SUPT20H, NHLRC3, GJA3, ATP13A3, FBXO40, PI15, PLA2G15, TTLL7, EID1, CALHM2, SMPD1, CAMKK1, CDKN1C, ZBTB16, SHISA5, KIF5B, RAP2A, DCBLD2, BCAM,
WWP1, FADS3, CEBPD, SLC2A13, SULF1, GFPT1, SLC4A2, HSPB7, LTBP3, ARHGEF37, CTNNB1, OLFML2B, ZWINT, ANGPTL1, PDLIM2, PEDS1, PAQR8, ADAMTS1, MTNR1B, AGL, ABLIM1, FBN1, C1QTNF3, MSI2, VCAM1,
SYNPO2L, DSE, ZBTB4, PRKACB, VPS26A, RIPK3, SLC6A6, ELOA, HTR1B, RSPO3, UHMK1, PLTP, CPNE3, ARFGEF1, TCEAL8, PCOLCE, LGR4, GULP1, CREB3L2, MAP3K5, SIK1, SMAD7, PPFIA1, SYK, SRRM4,
HCFC2, SLC38A10, TSPAN5, NARS1, POLR3D, SNX2, MON2, KDM5B, RAB33B, DMPK, CREB3L1, PIEZO2, UBE2W, HERPUD2, CNST, ADAMTS2, CAMK1, EFNB1, TBC1D20, GNAQ, AFF4, KCTD9, SIX4, GATA2, PTGS2,
GRB14, CD151, HMOX1, FTH1, ZFP36, NOTCH3, PBX1, TLL1

Gene set: GSE89018_6_v_8_cry2_mouse
r143 wildtype mouse embryonic fibroblast hours dexamethasone 12 vs r143 cry2 knockout mouse embryonic fibroblast hours dexamethasone 12 (RummaGEO, )
Study: GSE89018
Link: https://rummageo.com/term-search?q=GSE89018
